Organism: Homo sapiens
Source: Harmonizome dataset NIBR DRUG-seq U2OS MoA Box Gene Expression Profiles
Set type: drug perturbation
Association: gene-drug perturbation associations by differential expression of gene following drug perturbation
Measurement: gene expression by RNA-seq

Increased expression (124):
RPLP2 LSM7 FAU CDC20 RPL35 POLR2L UBA52 RPS15 RPS9 MYL12B LGALS1 RPS21 TUBA1B MRPL51 COX5B COX7C TIMM8B PSMB3 SNRPD2 NDUFA11 NDUFB9 UBC RPS15A RPL37 TIMP1
ANXA2 UQCR10 PSMB7 RPS29 RPS5 RPL28 PSMB2 COPS6 TMSB10 CD63 CSNK2B RPS17 PHPT1 TMEM258 LAMTOR4 CCNB1 DYNLL1 NME1 XAGE1A C19orf33 NDUFB11 ATP6V0B TRAP1 UQCRQ RPS13
ROMO1 SSR4 PSMB1 NDUFB6 RPL37A DDTL GSTO1 POLR2J UQCR11 SRI TUBB2A ATP5PO RPL19 GADD45GIP1 GAPDH EIF2B3 RPS7 COX6B1 ATP5ME UFD1 UBE2T ATP5MG RPS27A NUDT5 POLR2G
NDUFS5 NDUFA6 RPL38 DPM3 PCNA HSPE1 ANXA1 TBCB RBX1 NDUFB7 PFDN5 NDUFB4 RPS23 TUBA1C TUBB4B UBB UPP1 TMEM256 RPL22 WDR54 RPL7 RPS16 RBM8A POLR2F COX7A2
NDUFS7 VIM MRPL52 TIMM10 ANO9 PSME1 CALM2 MGST3 NEDD8 BSG PRDX5 TMA7 RPL31 TPM2 RPL27A RPL23 COX6C MRPL40 VPS29 S100A2 MICOS13 TMBIM6 MRPL58 C12orf57

Decreased expression (51):
TAC4, PKM, EEF2, CALB2, FSCN1, HNRNPA2B1, TMED9, ACTN1, MARCKSL1, CTNNA1, THY1, KPNB1, PPM1G, ELAVL1, FLNA, THAP11, STIP1, VPS72, ESYT1, SF3B3, ABCF2, NEURL1B, ATP6V0C, TLN1, VGF,
ELAC2, SFSWAP, PPP2R1A, MYH9, CYB5R3, AOX1, UBL4A, ACTN4, SF3A1, CNDP2, HLA-B, FAM53C, TOR2A, CBX1, SMOX, IMPDH1, MBOAT7, POTEF, CEBPB, LMNB2, RXRA, USP5, AFG3L2, PDCD6IP, PROC,
C8orf82

Set: BD-93-AM31_0.01uM
Dose=0.01uM, Veliparib targeting PARP1, PARP2 (Novartis, 11960529)
Link: https://pubchem.ncbi.nlm.nih.gov/compound/11960529
